# CPC001 HA1E 24H-brefeldin a-10.0

Organism: Homo sapiens
Source: Enrichr library LINCS L1000 Chem Pert
Set type: genes differentially expressed after treatment with a drug or compound
Resource: https://clue.io/

Up-regulated or higher (102):
- ABHD4 (abhydrolase domain containing 4, N-acyl phospholipase B)
- ABRAXAS2 (abraxas 2, BRISC complex subunit)
- ADH5 (alcohol dehydrogenase 5 (class III), chi polypeptide)
- AKR1C2 (aldo-keto reductase family 1 member C2)
- ANP32A (acidic nuclear phosphoprotein 32 family member A)
- APEH (acylaminoacyl-peptide hydrolase)
- ARFGEF1 (ARF guanine nucleotide exchange factor 1)
- ARHGAP33 (Rho GTPase activating protein 33)
- ARHGAP35 (Rho GTPase activating protein 35)
- ASCC1 (activating signal cointegrator 1 complex subunit 1)
- ASRGL1 (asparaginase and isoaspartyl peptidase 1)
- ATP2C1 (ATPase secretory pathway Ca2+ transporting 1)
- BTF3P11 (basic transcription factor 3 pseudogene 11)
- C5 (complement C5)
- CAMSAP2 (calmodulin regulated spectrin associated protein family member 2)
- CAV2 (caveolin 2)
- CAV3 (caveolin 3)
- CBFA2T3 (CBFA2/RUNX1 partner transcriptional co-repressor 3)
- CCL25 (C-C motif chemokine ligand 25)
- CCT6A (chaperonin containing TCP1 subunit 6A)
- CDH3 (cadherin 3)
- CDHR1 (cadherin related family member 1)
- CDK1 (cyclin dependent kinase 1)
- CELSR3 (cadherin EGF LAG seven-pass G-type receptor 3)
- CGGBP1 (CGG triplet repeat binding protein 1)
- CHEK1 (checkpoint kinase 1)
- CHEK2 (checkpoint kinase 2)
- CHRM3 (cholinergic receptor muscarinic 3)
- CPED1 (cadherin like and PC-esterase domain containing 1)
- DCAF10 (DDB1 and CUL4 associated factor 10)
- DCTN5 (dynactin subunit 5)
- DENND2D (DENN domain containing 2D)
- DNMT3L (DNA methyltransferase 3 like)
- DSE (dermatan sulfate epimerase)
- E2F3 (E2F transcription factor 3)
- EIF3A (eukaryotic translation initiation factor 3 subunit A)
- ELAC2 (elaC ribonuclease Z 2)
- EN1 (engrailed homeobox 1)
- EPOR (erythropoietin receptor)
- ERC2 (ELKS/RAB6-interacting/CAST family member 2)
- ERLIN1 (ER lipid raft associated 1)
- EZH1 (enhancer of zeste 1 polycomb repressive complex 2 subunit)
- FAM171A1 (family with sequence similarity 171 member A1)
- FBXL12 (F-box and leucine rich repeat protein 12)
- FCGR2A (Fc gamma receptor IIa)
- FLT1 (fms related receptor tyrosine kinase 1)
- FNDC3B (fibronectin type III domain containing 3B)
- FRS3 (fibroblast growth factor receptor substrate 3)
- FSCN1 (fascin actin-bundling protein 1)
- FUS (FUS DNA/RNA binding protein)
- GCFC2 (GC-rich sequence DNA-binding factor 2)
- GCM2 (GCM transcription factor 2)
- GDI2 (GDP dissociation inhibitor 2)
- GLRA2 (glycine receptor alpha 2)
- GTSE1 (G2 and S-phase expressed 1)
- H2AX (H2A.X variant histone)
- HINT1 (histidine triad nucleotide binding protein 1)
- HK1 (hexokinase 1)
- HNF4G (hepatocyte nuclear factor 4 gamma)
- HNRNPH2 (heterogeneous nuclear ribonucleoprotein H2)
- HS2ST1 (heparan sulfate 2-O-sulfotransferase 1)
- IGHA1 (immunoglobulin heavy constant alpha 1)
- IL16 (interleukin 16)
- LILRB3 (leukocyte immunoglobulin like receptor B3)
- MVB12B (multivesicular body subunit 12B)
- NPM1 (nucleophosmin 1)
- NR0B1 (nuclear receptor subfamily 0 group B member 1)
- NR0B2 (nuclear receptor subfamily 0 group B member 2)
- NRG1 (neuregulin 1)
- OXSR1 (oxidative stress responsive kinase 1)
- PCK2 (phosphoenolpyruvate carboxykinase 2, mitochondrial)
- PDS5A (PDS5 cohesin associated factor A)
- PEG3 (paternally expressed 3)
- PKP3 (plakophilin 3)
- PLEKHH3 (pleckstrin homology, MyTH4 and FERM domain containing H3)
- PLS1 (plastin 1)
- PLXDC1 (plexin domain containing 1)
- PRAF2 (PRA1 domain family member 2)
- PRKD3 (protein kinase D3)
- RFPL2 (ret finger protein like 2)
- RFX1 (regulatory factor X1)
- RPA2 (replication protein A2)
- RPL31 (ribosomal protein L31)
- RPS6 (ribosomal protein S6)
- SLC22A1 (solute carrier family 22 member 1)
- SLC29A1 (solute carrier family 29 member 1 (Augustine blood group))
- SLC38A7 (solute carrier family 38 member 7)
- SLC3A2 (solute carrier family 3 member 2)
- SMC1A (structural maintenance of chromosomes 1A)
- SOD2 (superoxide dismutase 2)
- SPATA6 (spermatogenesis associated 6)
- SPEN (spen family transcriptional repressor)
- SPN (sialophorin)
- SRC (SRC proto-oncogene, non-receptor tyrosine kinase)
- SRGN (serglycin)
- TBC1D1 (TBC1 domain family member 1)
- UBL4A (ubiquitin like 4A)
- VEGFA (vascular endothelial growth factor A)
- VWA7 (von Willebrand factor A domain containing 7)
- WASHC3 (WASH complex subunit 3)
- ZNF706 (zinc finger protein 706)
- ZNF821 (zinc finger protein 821)

Down-regulated or lower (211):
AAGAB AASS ACAA2 ACAT2 ACOX1 ACOX2 ACOX3 ACSBG1 ACTB ADAM17 ADCY2 ADRB2 ADSL AFF1 AICDA AKAP7 AKIRIN2-AS1 AKR1C1 AKT1 ALDH4A1 ALG12 ALPL AMD1 ANKRD2 ANXA11
AP1M2 APBB2 APC2 APMAP APPBP2 ARHGAP11A ARHGAP25 ARHGAP35 ARHGDIA ARHGEF16 ARL3 ARRB2 ASB1 ASB8 ASIC2 ATF5 ATP2C1 ATP5MJ ATP6V0E1 ATXN2L BABAM2 BBIP1 BBS9 BCLAF1 BLCAP
BLNK BLOC1S1 BRCA1 BRD4 BTD C11orf71 C2 CACNB1 CALCRL CALHM2 CALM1 CALR CAV1 CCDC59 CCDC81 CCL18 CCL5 CD28 CD36 CD47 CD52 CD6 CD7 CD86 CDC14A
CDC14B CDC16 CDC20 CDC25A CDKL5 CDKN2D CELSR3 CENPC CEP85 CES3 CFLAR CGREF1 CHD7 CHD8 CHRNA4 CILP CIZ1 CLCA2 CLCNKB CLN3 CLN8 CLTCL1 CNOT4 COL11A1 COL11A2
COL16A1 COL19A1 COPE COPS8 COPZ1 COPZ2 COX7C CPA2 CPNE6 CRK CRYBB1 CSPG5 DAXX DBI DDAH1 DDX3X DENR DEPDC5 DIDO1 DNAH6 DNAJC22 DOK4 DRAM1 DRD1 DUSP3
EEF1D EHMT1 EML3 ENPP1 EPB41L2 EPHB1 ESRRA F11R FAM13A FAM224A FLAD1 FNDC4 FTH1P5 FTSJ1 GAB2 GAPDH GET1 GFI1B GGA1 GJB5 GMNN GPR88 GRN GTF2A1 GTF2E2
GTSE1 GYG2 H2BC8 H4C4 HBB HCN2 HDLBP HESX1 HKDC1 HLF HLTF HNF4A IDH2 IDH3B IDH3G IFT74 IKBKE ITIH4 KIFBP LAMP5 MAPKAPK2 MAPKAPK5 MUC1 N4BP2L2-IT2 NALF2
NAXD NFATC4 NOP14-AS1 NUP133 OXCT1 PIGB PIGF POLG2 POP4 PPIL2 PRCP PRKACA PSMD9 PTPN1 PXMP2 PXN RBM12B RBM48 RECK RNMT SATB1 SCAND1 SLC5A6 SMNDC1 SPAG7
TCERG1 TIPARP TMED10 TMEM230 TP53BP1 TSPAN3 TWF2 VGLL4 YKT6 ZNF10 ZNF79
